Organism: Homo sapiens
Source: CM4AI KOLF21J CRISPRi Gene Perturbation Atlas, Harmonizome

Up-regulated genes (261):
PTPRH COXFA4L3 HCN4 AJM1 PKNOX1 CACNA2D4 GALR1 DUSP29 ZNF532 CDKN3 EXOC3L4 AKR1D1 HMX3 SI CYSLTR1 PNISR MAML3 CFB DHX38 ULBP1 ABCA4 NPEPPS RTL5 SSTR1 SFTPB
CNTNAP1 C9orf57 TMEM60 OR2B11 MARS2 DNAJC7 SYTL3 MEOX1 PNLIPRP1 OLA1 MUC13 FAM90A12 TAS2R60 METTL25B CORO6 ADGRB3 L3MBTL2 ZP2 NPM2 TRPM5 CHPT1 ATAD2B MINDY1 TMPRSS13 SPON2
FEZ2 AGO4 IFNLR1 POU2F1 DNAAF1 KCNA5 GFI1 GDPD3 KCNJ9 FBXL8 LRRTM1 CFAP52 FOCAD AKR7A3 SPATA31F3 NRROS ASCL5 OLFM4 PXT1 TSSK1B ECM1 H3C14 NAA11 PMCH ZCCHC12
DMP1 ENPP6 KRT15 IGDCC3 SLC6A1 PBX2 KCNK2 SLC6A12 AURKA LENEP GABRA6 RNF157 CISH MCHR1 ITGBL1 SLC28A2 GTSF1 H2AC1 ABCA8 THAP2 CRX FAM169A OOSP1 ST6GAL1 SLC16A12
KCNA1 OASL CD5 HEPN1 FAM240C FYB2 CARMIL1 RXYLT1 BTK CCP110 LYZL4 SNX7 DND1 ABLIM1 FAM151A DZIP1 LIMS4 BRF2 CDCP2 PAQR7 BEND6 GOT2 MS4A15 OR8A1 DOK7
GRM4 IL19 ARL13A SREBF2 CNTN3 C15orf62 SLC6A2 UBE2NL SESN2 SPDEF KRT80 APOL3 AIFM2 SP5 TNFRSF13B LTB4R C5orf46 CABCOCO1 TCL1A CRHBP TGM1 MT3 SIGLEC9 DUOXA1 CD38
SLC6A7 KNG1 CPZ NEUROG3 PCDH8 SLC4A8 SGSM3 LST1 WDR64 GNG8 TBX20 SPEGNB CFAP210 VSIG10 LMX1B CSNK1G1 NPY2R TMEM128 CHRNA1 ENO4 SPTAN1 C8orf90 TCEAL4 OXGR1 PITX1
TRIM67 GNGT2 PPP1R3G AGXT SEPTIN12 IFNE PVRIG CDKL5 KLHDC4 PSG3 TCOF1 SERPINB3 PDE3B OGA KLHL28 ANKRD33 CMPK2 OSBP AOC1 NXNL1 ABCC9 MEST FAM186B IL33 TMEM235
DNTT TTC39B EPN3 FGF19 GPR55 ZNF740 SOWAHA SYNM KIZ ARL14EP EBLN1 AGXT2 TLE6 SMIM40 LY6L ADAD2 CFAP206 ATP13A2 CLEC2A HABP4 ABI1 POU4F1 AKR1B1 MYO7A HTT
MPIG6B TSSK4 NLRP1 TLR8 GATD3 KLRF1 EDN3 CYLC1 CBLN1 NDST4 ACSS1 MTMR14 HRH4 DDI2 BCL2L13 CYP2C19 CDC42BPG CXorf65 IFT140 CYP4A22 DIABLO CTSW CDH24 CAPNS2 CCR9
PTH1R DDN E2F3 GGT5 ATOH7 HTR3C DRC5 SRD5A1 PAIP1 MEMO1 ANXA10

Silenced gene: TOR4A
